DRD4
Homo sapiens, Harmonizome dataset LINCS L1000 CMAP CRISPR Knockout Consensus Signatures

dopamine receptor D4. This gene encodes the D4 subtype of the dopamine receptor. The D4 subtype is a G-protein coupled receptor which inhibits adenylyl cyclase. It is a target for drugs which treat schizophrenia and Parkinson disease. Mutations in this gene have been associated with various behavioral phenotypes, including autonomic nervous system dysfunction, attention deficit/hyperactivity disorder, and the personality trait of novelty seeking. This gene contains a polymorphic number (2-10 copies) of tandem 48 nt repeats; the sequence shown contains four repeats. [provided by RefSeq, Jul 2008] (NCBI Entrez Gene Database, 1815)

Link: https://ncbi.nlm.nih.gov/gene/1815
Set type: gene perturbation
Association: gene-gene associations by differential expression of gene A following perturbation of gene B
Measurement: gene expression by L1000 assay

Increased expression (249):
ADO, GNAS, EGR2, DEFB1, FABP7, BHLHE41, IFIT1, CXCL8, THBS2, C7, MX1, ACTA2, SORL1, PROM1, TACSTD2, ALCAM, CRYAB, DHRS2, IFI44L, TARBP1, RPS4Y1, PADI2, ZMAT3, DKK1, S100A10,
HEY1, HSPA1A, AKAP12, SELL, MAOB, PFKP, TFPI2, GNAQ, TENT5A, WASHC4, PEG3, TSPAN8, TNFAIP3, SHTN1, IFI27, CDKN1A, ADAT1, SERPINA3, MGP, SERINC5, IL6ST, CD93, MAL, TYRP1, SLPI,
SP110, MATN2, TAGLN2, SPARC, PABPC3, FAR2, SOX10, TM9SF3, IFI44, DDX11, HMGCS1, SLC35A3, KCTD12, ISG15, HSPD1, SOX11, GPC3, DDX21, FLRT3, MPDZ, LAMA2, CAPN3, PCDH9, MYO1B, SLC6A14,
DNTT, NIBAN1, NFIB, PEG10, RAB11FIP1, OAS1, SOBP, KRT14, SPATS2L, ANK3, RGS10, LRRFIP1, GPM6B, DHTKD1, PAPSS2, PODXL, LAMC2, CHGB, ZIC1, COG7, STK10, ATF3, APOLD1, GMFG, KLK11,
PEBP1, PBX3, ABCG2, ACTG2, FDX1, CX3CR1, CD1B, PLLP, GOLGA8H, KCNJ16, NRN1, RSL1D1, PLIN3, RNASET2, IFIT3, CPVL, RGS5, ALDH3B1, TMEM255A, PLP1, CCDC6, SYNM, SAMHD1, ARHGAP15, ELF5,
FNBP1, ASAP1, TOMM20, HOXC6, S100A11, RGS4, SLC4A4, LMO2, HSP90AA1, LAT2, CPEB1, H2AZ2, SRPX, OXA1L, KLF6, YWHAZ, VDAC2, AZIN1, FMO2, MX2, OAS2, RPS27L, ZNF430, IFI6, ARHGEF6,
AKT3, NT5C2, RASSF2, IL2RG, GALNT6, RDX, MAGT1, ALDH1A3, ANXA3, NPIPB3, CCL22, CH25H, DAAM1, PMP2, ARHGEF3, NRBF2, LCP1, RFTN1, PJA2, HOMER1, ARMCX6, KCTD20, STMN2, GAP43, MYO1C,
ZNF706, EGR1, NELL1, SNCA, SPOCK2, MYH11, PRMT2IP, F2RL1, GNA13, MIA, LCN2, BPIFA1, PDCD4, SASH3, MOXD1, AHR, ZDHHC6, MVP, CHPT1, NCOA4, PLAAT3, SRSF6, SEMA5A, SERTAD2, CRK,
HSPA8, PMAIP1, SPINK1, FEZ1, RPL36, PALLD, KYNU, PIP4K2A, PRKCQ, CBFB, ZNF652, TNFRSF21, HSPA5, TDRD7, A2M, GPRC5A, INAVA, MACIR, SLC2A10, AHNAK, SP100, ATIC, TJP2, RNF125, PTHLH,
DTX4, TIGAR, DHRS7, PLK1, IER5, BMPR1A, TNNC1, RTCA, BCAS1, MUC5B, SAMD9, IFI16, LGALS3BP, GTF2H2B, ARCN1, SERPINA5, CHRNA3, CCDC90B, VCAN, PTGES, PDIA3, EIF5, OXTR, SYT17

Decreased expression (249):
RNASE1, CXCL9, HSPB1, GJA1, MAP7, DNAJA3, IGFBP2, ALDH1A1, IDO1, CD9, CHKB, MMP9, GBP1, GZMB, CPA3, SELENOP, TMEM158, AKR1C3, CD320, EREG, CXCL11, MMP12, EPHX1, CST7, CNN3,
CACNA2D2, TNNT1, FASN, PCK1, APOBEC3G, RHOB, PCP4, CHI3L1, TFF3, LGR5, GRIA2, COMP, PMP22, PRDX2, MMP1, ADAMDEC1, PTGS2, HS2ST1, CD40, CHAC1, GPNMB, S100A4, TPSAB1, LOXL1, VCAM1,
GNA11, PLPP3, COLEC12, HMGB3, SAMSN1, CLIC2, PLD3, PKM, CCL8, AKR7A2, PSTPIP2, CXCL10, PRTN3, SERPING1, CLU, LYN, PFKM, TMEM14A, CD38, PRR5, WT1, POU2AF1, EPHB2, IFITM1, P4HTM,
BMP4, SLCO4A1, CSF2RB, JCHAIN, TNFRSF17, CRYM, PIN1, GZMH, MMP11, ID1, CAMKK2, SLC7A8, CAV1, NTS, KRAS, SDF4, LDOC1, PRF1, GLUL, MEST, SLC6A8, SELENBP1, THOC6, FGFR3, MYLIP,
TBC1D16, PROCR, FBXO11, ANO3, ELANE, SCGB1D2, PLA2G7, SERPINI1, DNMT3A, CILP, EMX2, ESR1, SDC3, RNF43, AKR1C1, MSX1, MAP3K8, KRT15, CENPM, CPB1, MERTK, DCXR, FABP6, VPREB3, TNS3,
FKBP11, EFNB2, SOD2, WASF1, SEMA3F, REG3A, CHST2, CCDC92, NNMT, TFAP2A, RUBCNL, RAPSN, PLS3, GBE1, ABCC4, PLTP, MS4A1, CST3, SLC39A8, XIC, PRKCZ, EMP3, ST6GAL1, PRKAR2B, SERPINB9,
SERPINF1, TK1, CCNG2, NRGN, SREBF1, CCND2, GTPBP1, POLR2L, CENPX, GZMA, AKR1B1, AMIGO2, SMAD7, CXCL13, HPGD, CA12, ARNT2, FTH1, ADARB1, C1QA, S100A9, TST, DLX5, TECR, RESF1,
COL4A5, CBX7, ACSM3, RAD51AP1, GNAO1, RRM2, NXN, PAFAH1B3, TCEAL9, EML3, NINJ2, MECOM, P2RY14, EPHX2, CCL2, MMP13, SIRT3, LGMN, SOCS1, CDC42BPB, TENT4A, FBLN1, KLRF1, RTL8C, CDK8,
FBN2, MFAP2, PAEP, GAS6, CBX6, GPR88, GTF2IRD1, NPRL2, RGS13, GSTA1, C1QB, PDGFRL, MCTP2, PMM1, YKT6, CERK, PLAU, SDC1, MT1E, ALDH3A2, PFKFB3, MRPS12, PUS7, TLR2, LRIG1,
CA11, FCGR3B, HERPUD1, ADAM9, NDUFA6, BLVRB, REG1A, PSMB3, BCL2L1, OLFML2B, TNFAIP6, PSPH, APOBEC3B, CD72, COL5A1, VEGFA, ISYNA1, VOPP1, GMPR, GCAT, TOPORS, CITED2, EFHC2, LOXL2
